Gene list: BRD-K96510191
Species: Homo sapiens
Database: Harmonizome dataset LINCS L1000 CMAP Chemical Perturbation Consensus Signatures
Set type: small molecule perturbation
Association: gene-small molecule associations by differential expression of gene following small molecule perturbation
Measurement: gene expression by L1000 assay

Increased expression (167):
LYVE1, TEX2, SUMO1, PRRC1, ATP6AP2, FOXN2, LRRC37A3, GPBP1L1, EFCAB14, PRG3, MAX, MED1, NTSR2, TPP1, EXOC6B, VEZT, MOGAT2, PIK3C2B, OXTR, CSF1R, FAM163A, FOXO4, GOLGA8H, MPL, ZNF224,
KATNA1, SP100, ATP6V1B2, WDR26, ABCA12, SIGLEC1, ISOC1, RNF139, CNIH4, DDIT3, PEX2, DLST, HSD17B2, USP29, ZDHHC11, RIMBP2, PNRC1, DR1, VPS4B, TTC23, TRAF6, CLEC2B, IL17RA, BRD2, ACACB,
HAND2-AS1, TRIM23, TSHZ2, ZNF286A, UGT2B15, SYPL1, ANXA13, CLEC4M, IFIH1, CEP15, TSPAN5, AADAC, SEMA6D, SYF2, ZFAND6, SLCO2B1, CCDC28A, SCPEP1, PSMD3, ARHGAP25, USH1C, TAS2R1, TNFRSF11A, BCHE, GCC1,
PRG2, VIP, ASF1A, RAD21, RNF11, ABCD4, MYB, MSTN, KCNJ14, GGCT, ARL2BP, ENY2, SH3BGRL, NDUFA1, BDH1, INPP5B, MORC3, PIGN, RAB21, CHST5, PHF21A, CDH17, BNIP3L, TERF2IP, ALDH9A1,
IL6R, RNASE3, CLN8, RNF114, GFI1, IST1, NOCT, ZNF75D, NXF3, DDX3X, SNX19, WDR7, OAZ2, NAP1L1, FASTKD5, CETP, SMG8, RALA, RNPS1, SERPINB7, RAB14, RMC1, PROX1, TAAR2, CNOT8,
SCAMP1, CD164, SEC62, ERCC4, C1QB, NKRF, MS4A4A, CLEC1B, OPRPN, ATG16L1, AIFM1, ATXN3, SYK, GTF2B, ETFDH, MOB4, CCDC71, CTR9, MC4R, SOX3, FUBP1, LONP2, LILRB5, ASPM, GABARAPL2,
SERINC1, LIMD1, WRNIP1, NFASC, ZNF862, CEP350, ANKRD55, NR5A2, SCUBE3, ILKAP, RNF34, TAF1, AMMECR1, ANKHD1, PPP2R1B, ADAMTS12, AKR1A1

Decreased expression (213):
LYPD3 MAL NKX3-1 PDS5B PARN NOTCH3 MFAP2 TACSTD2 PRRX2 KAZALD1 PTGES CRISPLD2 CCDC92 MSMB SKI SMAD7 KLF12 ELN PTPRU ADAMTS2 GALE CD244 TGFBI GZMH S100P
KIF5C NXN CLIC3 CCNE1 MATN3 OSBPL10 URB1 GPX7 PGGHG KHNYN KLK2 TLE2 MUC1 C3orf18 KLK3 PDX1 MXRA8 KLRF1 DHRS12 COL5A1 UPK2 CPLANE1 BMPR1B NUAK1 ADGRA3
OPLAH NECAB3 TASP1 BYSL EML3 STATH LOXL2 PI3 TPM1 CLDN4 PYGO1 KRT6A ANXA11 PXDC1 SRCAP PITX1 PARP3 TSPAN14 SLC25A13 KCTD15 GPN2 CLCF1 ZNF593 NEFH TMC7
FXYD3 SLC22A4 TAX1BP3 CUL7 S100A2 GRSF1 KRT17 ID1 TMEM121 RAB25 CD7 MAD1L1 ABCA11P CRIP1 TCL1A PDLIM7 NUDT4 HPN NCBP3 DTNB JMJD7 KRT13 PHB2 GPRC5C ALDH1A3
STK39 KRT16 BARX1 MAP2K4 PACSIN3 FAM149A NRL HACL2 ZNHIT2 TPTE COL4A1 FZD1 CD8A FOXF2 PBX2P1 CACNA1G ITGB1 LBR SYTL2 SLC44A4 SLPI SFN SCRN1 SMYD5 FGR
CLMN DUOX1 SRR GPRC5A STX10 LILRP2 CDA ZNF692 RANBP1 WFDC2 TRIP10 PSEN2 APOBEC3A SLC16A5 KPNA3 ENTPD3 TGFB1I1 ZNF276 COCH PPP3CA CORO2B ASMTL-AS1 BBOF1 STOML1 GRM1
TIMCC CAVIN3 LRRC15 TBL2 OLFML2B CYREN ADGRE5 NHP2 TMEM127 POLR1E JMJD4 CHD3 CLIC1 CHRD PAPPA2 MOK NEIL1 TMEM184B CSTA MYL5 KL ALPL IGF1R PDE4A PDLIM1
AKAP12 CIAO1 FBXO2 PLBD1 PAK1IP1 LCN1 HCN2 GABRG2 PRF1 PRKD1 CHST2 SRBD1 ATIC SYDE1 EDNRA ZNF239 KAZN TNFRSF12A TNFRSF21 WFDC1 DENND1A PLA2G5 VPREB3 SLC19A1 MUC4
PFAS FXYD1 PTPRCAP CHST15 STK24 KLRD1 SMAD6 FABP5 HES1 RIT2 NYNRIN CRNN TOM1
